# Master Cofactors Specification Dualfactor Rnaseq GSE159332 1

Organism: Homo sapiens
Source: Enrichr library RNAseq Automatic GEO Signatures Human
Set type: genes differentially expressed between conditions of a GEO RNA-seq study

Up-regulated or higher (250):
ABCA3, ABHD2, ADAM11, ADAM19, ADGRL3, AFAP1, ALCAM, AMOT, ANK2, ANXA2, APBA2, APC, APLP1, ATP1A3, ATP1B1, ATP2B4, ATP6V0A1, ATP6V1G2, ATP8A1, ATP9A, BAALC, BASP1, BCL7A, BICD1, BIN1,
BPNT2, BRSK1, BTBD17, BTG2, C14orf132, C6orf89, CACNG4, CADM1, CADM3, CADPS, CBFA2T2, CCDC50, CCNI, CCNY, CD47, CDH2, CDK6, CDKN1A, CDO1, CEP170, CERS6, CHD7, CHGB, CHRNA3, CHRNB2,
CHST8, CLASP1, CLCN4, CLMP, CNST, CNTN2, CPE, CRMP1, CST3, CXCR4, DCX, DLL3, DNM1, DPYSL4, DPYSL5, DST, DUSP4, DYNC1H1, EDIL3, EFNA5, ELAVL2, ENC1, ENO2, EPB41L3, FAM219A,
FYN, FZD1, GABBR1, GALNT16, GAP43, GDAP1L1, GDF11, GDI1, GFRA1, GNAS, GNG2, GNG3, GNS, GPC2, GSK3B, HES6, HP1BP3, HSPA12A, IDS, IGDCC3, IGFBPL1, INA, INKA2, INPP1, IRF2BP2,
ITGA7, KALRN, KCTD12, KIDINS220, KIF1B, KIF5A, KIF5C, KLC1, KLF13, KLF7, L1CAM, LCOR, LIN7A, LIPG, LSAMP, LZTS1, MAGED1, MAML3, MANEAL, MAP1B, MAP1LC3B, MAPRE2, MIB1, MLLT11, MMP2,
MXRA7, MYCBP2, MYO5A, NAPB, NAV1, NCALD, NCAM1, NCAN, NDRG4, NEFL, NEFM, NEO1, NFASC, NGFR, NKAIN1, NMNAT2, NNAT, NPR2, NRCAM, NRG1, NRP1, NTRK3, OLFM1, PARM1, PARP6,
PCBP4, PEG10, PELI2, PGF, PHC2, PHF21B, PHLDA1, PIK3R1, PIK3R3, PKDCC, PKIA, PLD3, PNMA2, PPM1L, PPP1R17, PREX1, PTPRD, RAB6B, RALGDS, RAPGEF5, RBFOX2, REEP1, RFTN1, RGS10, RHOB,
RHOU, RIMS3, ROBO2, RPRM, RPS6KA2, RTN1, RUFY3, RUNDC3A, SCARB2, SCG3, SCHIP1, SDK1, SEPTIN11, SEPTIN6, SERINC1, SERPINI1, SESN3, SGCB, SH3BGRL3, SHF, SIPA1L2, SLC1A4, SLC36A1, SLC4A8, SLK,
SNCG, SNX18, SPAG9, SPARC, STMN1, STMN2, STMN3, STS, STXBP1, SULF2, SUSD6, SVIP, SYP, SYT1, SYT11, SYT4, SYT9, TAGLN3, TCAF1, TERF2IP, TGFA, TGFBR1, THBS3, THSD7B, TIMP3,
TMEM169, TMTC4, TNC, TNFRSF19, TP53I11, TP53INP1, TP53INP2, TRAK1, TRIM9, TSC22D3, TSPAN14, TTC3, TTYH2, TUBA1A, TUBB3, UBASH3B, VASH1, VIM, WDFY3, WDR47, WIPI1, XKR7, ZBTB18, ZKSCAN1, ZNF664

Down-regulated or lower (250):
AASS ABHD12B ACTC1 ADCY2 AHCY AIF1L AK4 ALDH18A1 ALDH1B1 AMD1 ANKRD27 ANOS1 AP1M2 APRT BAK1 BIRC5 BUB1B C1QBP CA14 CALB1 CALD1 CAPG CARD11 CBR1 CBS
CCN1 CD24 CD9 CDC20 CDCA7 CDCA7L CDH1 CDH3 CDK2AP1 CKS1B CKS2 CLDN6 CLDN7 CNMD CNN2 COL14A1 CRIPTO CTSC CYB5R2 CYP2S1 DMKN DNMT3B DPPA4 DSG2 DUT
EIF2AK4 EIF4EBP1 EIF5A ENO1 EPCAM EPHA1 ERBB2 ERBB3 ERVMER34-1 ESRP1 ETS1 F11R FAM124A FBL FGF2 FGFR4 FKBP4 FRAS1 FZD5 FZD7 GAL GART GEMIN4 GFPT2 GLB1L3
GLDC GNPDA1 GPC4 GPR176 GRID2 GULP1 HAPLN3 HAS3 HEPH HLA-A HLA-C HMGA1 HNRNPF HSPD1 IFITM1 IFITM3 IFRD2 IGFBP4 IL17RD IMPA2 IMPDH2 IQGAP1 IQGAP2 ITGA6 ITGB5
ITM2C KCNK5 KDR L1TD1 LAD1 LAMA1 LARGE2 LASP1 LCK LDHA LIN28A LRBA LTA4H MAL2 MAP7 MCM2 MCM3 MCM4 MCM5 MCM6 MCM7 MEST MFAP2 MFGE8 MGST1
MRPL11 MSH2 MSH6 MT1X MTHFD1 MTHFD1L MYL9 NANOG NFE2L3 NLN NOB1 NODAL NOP16 NPM1 NPM3 NQO2 NUP210 OSBPL10 PAICS PALD1 PAWR PCDH1 PDPN PFKP PGAM1
PHB1 PHC1 PHGDH PIM2 PKP2 PLA2G3 PLPP2 POLR3G POU5F1 PPIF PPP1R3B PPT1 PRDX6 PRKAR1B PRSS8 PSAT1 PTPRZ1 PYCR1 PYCR2 PYGL QSOX1 RAB17 RAB34 RAC3 RARG
RARRES2 RBM47 RCC1 RCC2 RPL22L1 RPL27A RPL39L RPL8 RPLP0 RPS10 RPS18 RPS3 RPS5 RPSA RRAS2 SCGB3A2 SCNN1A SEPHS1 SERPINH1 SFRP2 SH3D19 SINHCAF SIVA1 SKIL SKP2
SLC16A1 SLC1A5 SLC29A1 SLC39A1 SLC39A14 SLC39A8 SLC3A2 SLC7A3 SLC7A8 SMO SMPDL3B SNRPB SNRPN SORD SOX2 SPART SPINT1 SPINT2 ST14 STK26 SYNGR2 TAGLN TDRP TEAD4 TERF1
TGIF1 THY1 TKT TNFRSF12A TOP1MT TPM1 TPST2 TRAP1 TRIP10 TTC39C TTLL12 TUBA1C TXNDC5 TYRO3 UNG USP28 USP44 VCL VRTN VSIG10 VSNL1 WWC2 YAP1 ZBTB44 ZFP42

Study: GSE159332
